# CRCGN009_HEPG2_24H:F02

Organism: Homo sapiens
Source: Harmonizome dataset Carcinogenome Chemical Perturbation Carcinogenicity Signatures
Set type: small molecule perturbation
Association: gene-small molecule perturbation associations by differential expression of gene following small molecule perturbation
Measurement: gene expression by L1000 assay

potassium 1h-indol-3-yl sulfate 10.85 um perturbation at 24 h in HEPG2 (Carcinogenome)

Increased expression (70):
- TXNRD1 (thioredoxin reductase 1)
- SQOR (sulfide quinone oxidoreductase)
- BACE2 (beta-secretase 2)
- VAT1 (vesicle amine transport 1)
- MVP (major vault protein)
- CBR3 (carbonyl reductase 3)
- UGDH (UDP-glucose 6-dehydrogenase)
- ABHD4 (abhydrolase domain containing 4, N-acyl phospholipase B)
- RAP1GAP (RAP1 GTPase activating protein)
- GNAI1 (G protein subunit alpha i1)
- DCUN1D4 (defective in cullin neddylation 1 domain containing 4)
- ANO1 (anoctamin 1)
- CEMIP2 (cell migration inducing hyaluronidase 2)
- HERC6 (HECT and RLD domain containing E3 ubiquitin protein ligase family member 6)
- HMOX1 (heme oxygenase 1)
- SOCS2 (suppressor of cytokine signaling 2)
- E2F2 (E2F transcription factor 2)
- ZFP36 (ZFP36 zinc finger CCCH-type)
- ABCC5 (ATP binding cassette subfamily C member 5)
- CTSL (cathepsin L)
- RPL39L (ribosomal protein L39 like)
- AXIN1 (axin 1)
- CHMP6 (charged multivesicular body protein 6)
- STX4 (syntaxin 4)
- LCN2 (lipocalin 2)
- BMP4 (bone morphogenetic protein 4)
- UBQLN2 (ubiquilin 2)
- RPP38 (ribonuclease P/MRP subunit p38)
- RB1 (RB transcriptional corepressor 1)
- KDM5A (lysine demethylase 5A)
- ALAS1 (5'-aminolevulinate synthase 1)
- CNPY3 (canopy FGF signaling regulator 3)
- POLD4 (DNA polymerase delta 4, accessory subunit)
- STAP2 (signal transducing adaptor family member 2)
- GLRX (glutaredoxin)
- STIMATE (STIM activating enhancer)
- ABCB6 (ATP binding cassette subfamily B member 6 (LAN blood group))
- LPGAT1 (lysophosphatidylglycerol acyltransferase 1)
- MINDY1 (MINDY lysine 48 deubiquitinase 1)
- ZKSCAN2 (zinc finger with KRAB and SCAN domains 2)
- MCM3 (minichromosome maintenance complex component 3)
- HLA-DRA (major histocompatibility complex, class II, DR alpha)
- ATG3 (autophagy related 3)
- SLC25A46 (solute carrier family 25 member 46)
- TNFRSF21 (TNF receptor superfamily member 21)
- SPDEF (SAM pointed domain containing ETS transcription factor)
- MAP7 (microtubule associated protein 7)
- SQSTM1 (sequestosome 1)
- GCLC (glutamate-cysteine ligase catalytic subunit)
- PCDHB11 (protocadherin beta 11)
- ATP11B (ATPase phospholipid transporting 11B (putative))
- FOSL1 (FOS like 1, AP-1 transcription factor subunit)
- TMC5 (transmembrane channel like 5)
- GSR (glutathione-disulfide reductase)
- CRYZ (crystallin zeta)
- RPS6KA1 (ribosomal protein S6 kinase A1)
- TIPARP (TCDD inducible poly(ADP-ribose) polymerase)
- EGF (epidermal growth factor)
- TAC4 (tachykinin precursor 4)
- NPDC1 (neural proliferation, differentiation and control 1)
- PPARG (peroxisome proliferator activated receptor gamma)
- SRC (SRC proto-oncogene, non-receptor tyrosine kinase)
- RSU1 (Ras suppressor protein 1)
- NR1H2 (nuclear receptor subfamily 1 group H member 2)
- DHRS3 (dehydrogenase/reductase 3)
- CCDC86 (coiled-coil domain containing 86)
- ACOT9 (acyl-CoA thioesterase 9)
- PTK2 (protein tyrosine kinase 2)
- UFM1 (ubiquitin fold modifier 1)
- PFDN1 (prefoldin subunit 1)

Decreased expression (54):
- IARS2 (isoleucyl-tRNA synthetase 2, mitochondrial)
- ST6GALNAC2 (ST6 N-acetylgalactosaminide alpha-2,6-sialyltransferase 2)
- TLCD3A (TLC domain containing 3A)
- PLEKHJ1 (pleckstrin homology domain containing J1)
- CCNB2 (cyclin B2)
- CASP7 (caspase 7)
- CDC20 (cell division cycle 20)
- TCTN1 (tectonic family member 1)
- PSRC1 (proline and serine rich coiled-coil 1)
- GLOD4 (glyoxalase domain containing 4)
- FGFR4 (fibroblast growth factor receptor 4)
- HACD3 (3-hydroxyacyl-CoA dehydratase 3)
- CDK1 (cyclin dependent kinase 1)
- LDHD (lactate dehydrogenase D)
- SLC35F2 (solute carrier family 35 member F2)
- ADI1 (acireductone dioxygenase 1)
- ISOC1 (isochorismatase domain containing 1)
- AURKB (aurora kinase B)
- PCNA (proliferating cell nuclear antigen)
- TRIB3 (tribbles pseudokinase 3)
- EIF5 (eukaryotic translation initiation factor 5)
- B4GAT1 (beta-1,4-glucuronyltransferase 1)
- UBE2C (ubiquitin conjugating enzyme E2 C)
- SPAG4 (sperm associated antigen 4)
- SNX11 (sorting nexin 11)
- CCNA2 (cyclin A2)
- TMEM97 (transmembrane protein 97)
- HMGA2 (high mobility group AT-hook 2)
- PECR (peroxisomal trans-2-enoyl-CoA reductase)
- ICAM3 (intercellular adhesion molecule 3)
- SLC25A13 (solute carrier family 25 member 13)
- DNAJA3 (DnaJ heat shock protein family (Hsp40) member A3)
- ZMIZ1 (zinc finger MIZ-type containing 1)
- DHRS7 (dehydrogenase/reductase 7)
- CSK (C-terminal Src kinase)
- NGRN (neugrin, neurite outgrowth associated)
- CRELD2 (CRELD disulfide isomerase 2)
- FBXL12 (F-box and leucine rich repeat protein 12)
- HSD17B11 (hydroxysteroid 17-beta dehydrogenase 11)
- STMN1 (stathmin 1)
- GNAS (GNAS complex locus)
- SLC7A5 (solute carrier family 7 member 5)
- ALDOC (aldolase, fructose-bisphosphate C)
- POLR1A (RNA polymerase I subunit A)
- CTSD (cathepsin D)
- YKT6 (YKT6 vesicular SNARE protein)
- SUV39H1 (SUV39H1 histone lysine methyltransferase)
- CENPE (centromere protein E)
- MAD2L1 (mitotic arrest deficient 2 like 1)
- RPS4Y1 (ribosomal protein S4 Y-linked 1)
- MLC1 (modulator of VRAC current 1)
- TXNDC9 (thioredoxin domain containing 9)
- EGR1 (early growth response 1)
- CCNH (cyclin H)
